Organism: Homo sapiens
Source: Harmonizome dataset Carcinogenome Chemical Perturbation Carcinogenicity Signatures
Set type: small molecule perturbation
Association: gene-small molecule perturbation associations by differential expression of gene following small molecule perturbation
Measurement: gene expression by L1000 assay

Increased expression (32):
PNKP, ST3GAL5, SPAG4, E2F2, ARID5B, ZNF586, USP6NL, KDM5A, ALDOC, INPP1, FDFT1, ANO1, SERPINE1, PRRX2, PORCN, EGR1, DHRS2, PHKA1, HCFC2, CCT6A, HABP4, PPARG, VEGFC, SKIC2, NLRP1,
RBM6, IL1B, ZNF451, CRLF1, CDC25B, TIPARP, HSD17B1

Decreased expression (23):
- CCNB1 (cyclin B1)
- TSPAN4 (tetraspanin 4)
- TXNDC9 (thioredoxin domain containing 9)
- TUBB6 (tubulin beta 6 class V)
- BAG3 (BAG cochaperone 3)
- DNAJC15 (DnaJ heat shock protein family (Hsp40) member C15)
- CDKN1B (cyclin dependent kinase inhibitor 1B)
- EIF5 (eukaryotic translation initiation factor 5)
- ADRB2 (adrenoceptor beta 2)
- PCCB (propionyl-CoA carboxylase subunit beta)
- G3BP1 (G3BP stress granule assembly factor 1)
- C2CD5 (C2 calcium dependent domain containing 5)
- ANKRD10 (ankyrin repeat domain 10)
- CCDC47 (coiled-coil domain containing 47)
- ATP11B (ATPase phospholipid transporting 11B (putative))
- BASP1 (brain abundant membrane attached signal protein 1)
- PCNT (pericentrin)
- RAD51C (RAD51 paralog C)
- MLH1 (mutL homolog 1)
- STARD7 (StAR related lipid transfer domain containing 7)
- ZIC1 (Zic family zinc finger 1)
- PRR15L (proline rich 15 like)
- PPP2R5E (protein phosphatase 2 regulatory subunit B'epsilon)

Gene set: CRCGN017_MCF10A.TP53.M_24H:D19
2-aminofluorene 99.15 um perturbation at 24 h in MCF10A.TP53.M (Carcinogenome)
